Gene set: Tfiis Prevents R-Loop Maintain GSE132398 1
Species: Homo sapiens
Database: Enrichr library RNAseq Automatic GEO Signatures Human
Study: GSE132398
Set type: genes differentially expressed between conditions of a GEO RNA-seq study

Up-regulated or higher (250):
ABCA7, ABCB1, ABCC8, AC011043.2, AC011841.1, ACBD7, ACOT6, ACVRL1, ADAMTS15, AHR, AP4S1, ARHGEF16, ARID5B, ARMCX2, ARMCX6, ASF1B, ATP10D, ATP1A3, ATP6AP1, AURKAP1, B3GALT2, BAZ1A, BCL2L11, BEX1, C14orf39,
CABYR, CAPN13, CAPN5, CCN1, CCNB3P1, CD27, CDCP1, CDH11, CH507-236L23.2, CH507-338C24.2, CHM, CHRAC1, CITED2, CLDN1, CNN2, COL10A1, CPLX2, CPS1, CTD-2561J22.2, CYP26A1, DHRS2, DLX3, DMRT1, DNAAF3, DNASE1L1,
DUSP1, EFNB2, EN2, EOMES, EPHA7, EZH2, FAM111B, FILIP1L, FMO4, FOXA3, FOXG1, FOXQ1, FZD8, GADD45B, GAS1, GIPC3, GJA1P1, GLMP, GMIP, GPR171, GPRASP2, GPRIN1, GPSM3, GRAMD1C, GRID2IP,
GRN, H1-0, H1-6, H2AZP4, HAP1, HBB, HLA-DMB, HLA-DQB1, HNMT, HOXA9, HSPA2, ID2, IDH3G, IFI35, INAVA, INSYN2A, JUNB, JUND, JUP, KANK2, KCNC1, KCNK12, KDELR3, KDF1, KIAA0408,
KIF26A, KLHL41, KRT18P31, KRTAP4-16, LAMC2, LNX1, LRRC4, LRRTM2, LYPD1, MAB21L1, MAFA, MAGED4B, MAP7D3, MNS1, MPP2, MYH15, MYOF, NACAD, NDST4, NEFH, NEU1, NGFR, NMUR2, NOTO, NPTX2,
NR2E1, NRGN, NTS, OAS3, P2RX5, PACSIN1, PALM2AKAP2, PARVB, PBXIP1, PCDH10, PCDH19, PCDH7, PCDH9, PCDHGA7, PCDHGB7, PDGFD, PITPNM1, PLCD3, PLEK2, PLEKHA6, PLEKHB1, PLEKHG2, PNMA6A, PNMA8A, PRRT3,
PTGES3P2, PTPN6, PTTG1IP, PUDP, RAB15, RAB19, RAB39B, RAMP1, RASAL1, RASSF9, RBMXL1, REXO1L1P, REXO1L6P, RHBDD2, RHOXF1P1, RIMBP3B, RINL, RP1-169K13.3, RP11-102M11.1, RP11-119H12.4, RP11-1348G14.6, RP11-216M21.1, RP11-255H23.2, RP11-401E9.3, RP11-452D2.2,
RP11-497H16.5, RP11-49C9.2, RP11-631M6.2, RP3-403A15.5, RP4-803A2.2, SCN2A, SCN3A, SENP2, SERPINI1, SFN, SGIP1, SHB, SIX1, SLC10A3, SLC13A4, SLC26A4, SLC36A1, SLC38A3, SLC4A2, SLC6A17, SLC7A8, SLIT2, SLPI, SOCS1, SPINT2,
SPTBN4, SRP72P2, STS, SULT2A1, SV2A, SYT11, SYTL4, TBXT, TCEA1, TCEA1P2, TCEAL3, TCEAL4, TDRD12, TECR, TFPI2, TICAM2, TLR6, TM6SF2, TMEM200C, TMPPE, TMT1B, TNFRSF10D, TP53I3, TP53INP2, TPM3P1,
TSPAN6, TTLL6, TXLNB, TYMS, VAV1, VEPH1, VWC2L, YPEL3, ZFP2, ZKSCAN7, ZNF141, ZNF334, ZNF385A, ZNF415P1, ZNF454, ZNF493, ZNF503, ZNF608, ZNF663P, ZNF681, ZNF726, ZNF782, ZNF813, ZNF85, ZNF850

Down-regulated or lower (250):
ABCA11P, ABCA3, ABCB10, AC093616.4, ADAM12, ADAMTS3, ADGRL3, ADK, AFF2, AFF3, AGAP1, AKT3, ANKRD16, ANKS6, ARL15, ASAP2, ATP6AP1L, ATXN10, AURKC, BCAS3, BLOC1S5-TXNDC5, BTG2, C4A, CA2, CACNA2D3,
CADPS, CADPS2, CAMK1D, CAMKK1, CASK, CCDC7, CCM2, CCNY, CDC42BPA, CDK19, CEP290, CFAP263, CHRDL1, CHST11, CHSY3, CMBL, COL4A2, CPNE1, CRACDL, CTC-360G5.8, CTD-2021K4.1, CTIF, CYBB, DAP, DBN1,
DCAF10, DCAF4, DCLK2, DDIT4, DENND1A, DHRSX, DIAPH2, DIP2C, DLEU7, DNPEP, DOCK1, DOCK3, DYNLT2B, EDA, EIF4EBP2, EIF4EP2, ELP4, ENTREP2, EPHA6, EPHB1, ERBB4, ERICH2, EXOC4, EXOC6B, FAH,
FAM117B, FAM156B, FAT3, FAXC, FBXL17, FBXW8, FCHSD2, FHOD3, FMNL2, FOSL2, FRAS1, FRMPD4, GALNT2, GLDN, GPC6, GPHN, GPR157, GRID1, GRIP1, HADH, HECW2, HPCAL1, HS3ST5, HS6ST3, HSPE1-MOB4,
HTRA1, IKZF2, IMPACT, IRS4, ITPR2, KAT14, KCNQ5, KICS2, KIF26B, KLF12, KLHL15, LGALS3BP, LPP, LRATD2, LRP11, LTBP1, MAGOHB, MAML3, MBD5, MBLAC2, MCTP1, MDH2, ME1, ME2, MICOS10,
MINAR1, MMP14, MPP7, MTARC2, MTCL2, MTCO1P46, MTND2P23, NBEA, NDRG1, NEBL, NEK6, NEK9, NHS, NKAIN2, NLGN1, NUDT18, NUDT19, PARD3, PARD3B, PARP16, PEX11A, PEX6, PGM1, PLCB1, PLXDC2,
PLXNA2, POU3F3, PPA2, PPARGC1B, PPM1E, PPP1R18, PPP1R3F, PRDM16, PRKACB, PRKCA, PRKG1, PRRT1, PSEN2, PSKH1, PTPN9, PTPRD, PTPRG, PTPRK, PTPRM, RAB40B, RAC3, RBMS3, RGS16, RHOU, RNF122,
RNF135, ROBO2, ROR1, RP11-371E8.4, RP11-694I15.7, RP6-24A23.6, RPS6KA2, RSRC1, SAMD12, SAT1, SCMH1, SDK1, SDK2, SH3RF3, SHC3, SHROOM2, SLC16A7, SLC35F1, SLC8A1, SLCO3A1, SMAD3, SMARCD2, SMG1P7, SMIM19, SNORC,
SNRPA1, SOCS2, SORCS1, SOX11, SOX12, SPIDR, SPON1, ST6GALNAC3, STK39, STUB1, STX8, SUGCT, SUPT3H, SYT1, TAFA5, TBC1D5, TENM4, TGIF2-RAB5IF, THAP10, THSD4, TKFC, TLN2, TMED4, TMED7-TICAM2, TMTC2,
TNNI3, TRERF1, TRIP11, TRPC6, TSC22D3, TSPYL2, TTC13, TTC28, TTLL11, UACA, UBOX5, UROS, VPS13B, VPS26B, WNT5B, WWC3, WWOX, XPNPEP3, XYLT1, ZEB1, ZNF25, ZNF521, ZNF711, ZNF90, ZSWIM5
